Organism: Homo sapiens
Source: Harmonizome dataset LINCS L1000 CMAP Signatures of Differentially Expressed Genes for Small Molecules
Set type: small molecule perturbation
Association: gene-small molecule associations by differential expression of gene following small molecule perturbation
Measurement: gene expression by L1000 assay

Increased expression (126):
1060P11.3, ADM, AK4, ALDH2, ALDOA, ALDOC, ANGPTL4, AREG, ASNS, ATF3, ATP1B1, ATP6V1D, BASP1, BHLHE40, BNIP3, BNIP3L, BTG1, CA9, CCND2, CDKN1A, CEACAM6, CEACAM7, CLIC3, COXFA4L2, CRISP3,
CXCL8, CYP1B1, DAB2, DDB2, DDIT4, DEGS1, DUOX2, DUSP1, DUSP4, EGLN3, ENC1, ENO2, EPHA2, ERO1A, FAM13A, FAM162A, FN1, GABBR2, GADD45A, GALC, GALNT12, GATA6, GBE1, GDF15, GOLGA8A,
GOLGA8B, GPRC5A, GSN, HERPUD1, HILPDA, HK2, HMOX1, HOMER1, IFI27, IGFBP3, IGHD, INHBA, KDM3A, KDM5B, KDM6A, KLF4, LCN2, LRP4, MAP1LC3B, MKNK2, MME, MMP12, MXI1, NDRG1, NEBL,
NIBAN1, NOL3, NRN1, OPTN, P4HA1, P4HA2, PARP8, PDK1, PDZK1IP1, PFKP, PGK1, PGM1, PHGDH, PHLDA3, PLOD2, PMEPA1, PPFIA4, PSAT1, QPCT, RIOK3, RNASET2, S100A4, SCARB1, SCD, SEL1L3,
SIK1, SLC16A1, SLC16A3, SLC2A1, SLC2A3, SLC2A5, SLC6A8, SLC75A1, SLC7A11, SPAG4, SRGN, STC1, SULF1, TF, TFF1, TFPI, TGFA, TGFBI, TIGAR, TSC22D3, TXNIP, VEGFA, VLDLR, XIST, YPEL5,
ZMAT3

Decreased expression (121):
SPON1, TSPYL5, XBP1, ZWINT, GINS2, GUCY1A1, DTL, ASF1B, BIRC5, TRIM14, CDKN2C, ASPM, CDK1, UBE2C, TTK, TROAP, BDH1, CLU, MCM5, TM4SF1, CENPM, PCLAF, GALNT6, SMC4, CENPF,
NFIB, CEP55, RACGAP1, ESPL1, GABRP, CDKN3, ARL6IP1, MRPL12, CCNB2, TACC3, POLE2, CENPA, MCM7, ABLIM1, CALR, UBE2S, ASRGL1, CCNA2, PBK, CKS2, BUB1, KIF4A, CDCA8, C7, RNASEH2A,
KIF14, NPY1R, ESR1, AURKA, IMPA2, TIMELESS, IFRD2, ELOVL6, RFC3, HMMR, KPNA2, TNC, PRC1, FEN1, PTTG1, NCAPH, RPA3, FOXM1, NHERF1, CCNF, DBF4, HMGB2, LIG1, TPX2, COL3A1,
PSMG1, PUF60, WEE1, ADISSP, CXCL14, DEPDC1, LMNB1, TMEM97, TK1, LRIG1, NES, CDC25B, PLAAT4, GINS1, GTSE1, H4C3, RBP1, KIF20A, RFC2, CDCA3, TMT1A, STMN1, TOP2A, DNAJA3, GCH1,
DLGAP5, CDC6, SRM, RFC5, SLC29A1, TSPAN4, SFRP1, PPIF, HPGD, CKS1B, F12, CDC20, POLR3K, TRIP13, TMPO, SYNM, BTBD3, MCM4, MAD2L1, PLK1, FANCI

Gene list: BRD-K74710236_-666_MCF7_24.0_h_10.0_um
